Organism: Homo sapiens
Source: Harmonizome dataset LINCS L1000 CMAP Signatures of Differentially Expressed Genes for Small Molecules
Set type: small molecule perturbation
Association: gene-small molecule associations by differential expression of gene following small molecule perturbation
Measurement: gene expression by L1000 assay

Increased expression (72):
CSRP1, DDX10, MED1, LTF, SYNJ2, JUNB, NFIL3, PTGER4, JUN, SMS, SERPINE1, PDE4B, CXCL3, NUP98, HBEGF, MAFF, IFRD1, DDX3Y, CHAC1, PHLDA1, F3, 1060P11.3, PPP1R15A, TIPARP, ARHGEF2,
DKK3, ACACA, DDIT3, SERPINB2, SCAND1, SCD, MOAP1, GADD45B, RPS4Y1, PTPRN2, FRMD4B, HMGCS1, ANXA3, ELAPOR1, TFF3, S100P, NR4A2, TCIM, IER3, IRS2, GADD45A, SAT1, DUSP4, CDKN1A, PPP3CA,
IL1B, STXBP6, ATF3, BIK, H2BC5, XBP1, ATF4, CXCL8, LDLR, IER5, MYC, CD69, IL1R2, FASN, HES1, PMAIP1, MAPKAPK5, CXCL2, ISG20, DUSP5, PTGS2, NTRK2

Decreased expression (32):
- ANXA6 (annexin A6)
- AUTS2 (activator of transcription and developmental regulator AUTS2)
- COL3A1 (collagen type III alpha 1 chain)
- COL6A1 (collagen type VI alpha 1 chain)
- HOXB2 (homeobox B2)
- HPGD (15-hydroxyprostaglandin dehydrogenase)
- HSPA1A (heat shock protein family A (Hsp70) member 1A)
- HSPA6 (heat shock protein family A (Hsp70) member 6)
- HSPA8 (heat shock protein family A (Hsp70) member 8)
- ITGA4 (integrin subunit alpha 4)
- KAZN (kazrin, periplakin interacting protein)
- LITAF (lipopolysaccharide induced TNF factor)
- MMP13 (matrix metallopeptidase 13)
- MSRB1 (methionine sulfoxide reductase B1)
- NID1 (nidogen 1)
- NREP (neuronal regeneration related protein)
- PCP4 (Purkinje cell protein 4)
- PLBD1 (phospholipase B domain containing 1)
- PLIN2 (perilipin 2)
- PVALB (parvalbumin)
- RPS11 (ribosomal protein S11)
- SCNN1A (sodium channel epithelial 1 subunit alpha)
- SDC2 (syndecan 2)
- SELENOP (selenoprotein P)
- SEMA4C (semaphorin 4C)
- SERPINF1 (serpin family F member 1)
- SLC16A3 (solute carrier family 16 member 3)
- SPARC (secreted protein acidic and cysteine rich)
- TES (testin LIM domain protein)
- TMEM45A (transmembrane protein 45A)
- UCHL1 (ubiquitin C-terminal hydrolase L1)
- XIST (X inactive specific transcript)

Gene set: BRD-A11263757_Azacytidine-5_PC3_6.0_h_10.0_um
